Set: CPC010 A549 6H-BRD-K23217072-10.0
Species: Homo sapiens
Database: Enrichr library LINCS L1000 Chem Pert
Set type: genes differentially expressed after treatment with a drug or compound
Resource: https://clue.io/

Up-regulated or higher (96):
ABCA1, ABCC6, ADCY2, ADH5, AKAP9, ALG8, ANAPC5, AP2S1, APEH, ASRGL1, ATP2B2, ATXN1, AURKA, BLMH, BNIP3, C11orf71, C2CD5, CBLL1, CCDC22, CCDC59, CCL25, CCNC, CCR9, CD33, CDH17,
CDH3, CDKN1A, CEP76, CGGBP1, CHRNG, CMPK1, CPD, CPNE3, CRBN, CYP2W1, DDX60, DLEC1, DRD2, EDA2R, EID1, ERAP1, FBXL12, FBXO9, FERMT2, FRMPD1, GALK1, GREM2, GRIA3, HGF, HSPG2,
IGF2R, IL17RC, IL6ST, ITFG2, ITGA7, ITM2B, KCNMA1, KIF15, LMO4, MSRA, NFKBIE, NOP14-AS1, NOS3, NPAS2, NPEPL1, NPM1, NT5DC2, NUP214, OPLAH, PAIP1, PDIA5, PGM1, PHKB, PKLR, PLCE1,
PLK1, PLXND1, PODNL1, PRCP, REEP4, RERE, RHOV, RPA1, RREB1, SLC1A4, SNCA, SOX11, ST6GAL1, TRIM13, TRPM3, UNC93B1, WDR7, WNT7A, WSB2, ZNF10, ZNF329

Down-regulated or lower (50):
- ABCE1 (ATP binding cassette subfamily E member 1)
- AICDA (activation induced cytidine deaminase)
- ANGPT2 (angiopoietin 2)
- ANKRA2 (ankyrin repeat family A member 2)
- ARHGAP26 (Rho GTPase activating protein 26)
- ARID4B (AT-rich interaction domain 4B)
- ATP5PO (ATP synthase peripheral stalk subunit OSCP)
- ATP6V1E1 (ATPase H+ transporting V1 subunit E1)
- BABAM2 (BRISC and BRCA1 A complex member 2)
- BRCA1 (BRCA1 DNA repair associated)
- BRCA2 (BRCA2 DNA repair associated)
- BSPRY (B-box and SPRY domain containing)
- CAPN1 (calpain 1)
- CASP6 (caspase 6)
- CCND3 (cyclin D3)
- CD320 (CD320 molecule)
- CEP135 (centrosomal protein 135)
- CHEK1 (checkpoint kinase 1)
- CLEC7A (C-type lectin domain containing 7A)
- CYB5B (cytochrome b5 type B)
- DKFZP434A062 (uncharacterized LOC26102)
- DTNB (dystrobrevin beta)
- EED (embryonic ectoderm development)
- EIF5A (eukaryotic translation initiation factor 5A)
- ERBIN (erbb2 interacting protein)
- GCAT (glycine C-acetyltransferase)
- GPR135 (G protein-coupled receptor 135)
- GPR88 (G protein-coupled receptor 88)
- GYG2 (glycogenin 2)
- HSPH1 (heat shock protein family H (Hsp110) member 1)
- MAP2K3 (mitogen-activated protein kinase kinase 3)
- MAP4K5 (mitogen-activated protein kinase kinase kinase kinase 5)
- MBNL1 (muscleblind like splicing regulator 1)
- MELK (maternal embryonic leucine zipper kinase)
- NALF2 (NALCN channel auxiliary factor 2)
- NMT1 (N-myristoyltransferase 1)
- NTRK2 (neurotrophic receptor tyrosine kinase 2)
- PAN2 (poly(A) specific ribonuclease subunit PAN2)
- PLCB3 (phospholipase C beta 3)
- PPP2R5A (protein phosphatase 2 regulatory subunit B'alpha)
- PRLH (prolactin releasing hormone)
- SESN1 (sestrin 1)
- ULK2 (unc-51 like autophagy activating kinase 2)
- ZNF79 (zinc finger protein 79)
- ZNF839 (zinc finger protein 839)
- ZNF84 (zinc finger protein 84)
- ZNHIT2 (zinc finger HIT-type containing 2)
- ZNHIT6 (zinc finger HIT-type containing 6)
- ZNRF4 (zinc and ring finger 4)
- ZP2 (zona pellucida glycoprotein 2)
